Organism: Homo sapiens
Source: Harmonizome dataset LINCS L1000 CMAP CRISPR Knockout Consensus Signatures
Set type: gene perturbation
Association: gene-gene associations by differential expression of gene A following perturbation of gene B
Measurement: gene expression by L1000 assay

Increased expression (250):
CXCL12, TMT1A, CCL19, RPS4Y1, ATP8A1, SERPINE2, TMSB15A, C7, PRKAR2B, DLK1, SFRP1, ANK2, CCP110, COL14A1, TFF3, CCNE2, CDKN2C, DEGS1, FRZB, ADIRF, PLA2G2A, DHCR24, NUSAP1, OLFM4, CPVL,
QKI, SELENOP, AKAP8, HELLS, H2AX, DHFR, DPYD, TUBB2B, UBR7, SLC39A8, SEMA3C, MAF, HMGCS1, ZW10, CLU, CDH2, MATN2, EFNB2, IGF1, NETO2, AHR, RAPGEF5, PTGER4, RNASE1, GOLGA8H,
KIF18B, MAOB, LYZ, MAOA, KCNJ2, ICAM2, SCG5, COL6A3, TYROBP, FABP1, C2CD5, CD302, PRC1, IGFBP5, CD93, RCAN2, PKIA, ARL6IP1, COLEC11, RGS5, LPCAT1, LAMP5, TMEM45A, CEACAM6, MOXD1,
HNRNPA3, COLEC12, ZFPM2, REEP1, CLCA1, QPRT, ZBTB20, RELN, SLC26A3, STK10, SPARCL1, CCL21, SRPX, NPTX2, PDGFD, RSBN1, SLIT2, HMGB3, USP48, TARDBP, CPE, NR2F1, NPM3, GPX3, LEPR,
NANOG, EXPH5, CHN2, C1orf115, LEFTY1, SYNM, PER2, BACE1, ARID4A, GPM6B, NUP133, AOX1, CEACAM7, NR1D2, BEX1, ABCA8, SC5D, PEG3, C2, UBE4B, COL1A2, PPP2R1B, DPYSL3, RAB1B, USP1,
PLXNC1, FGL2, AKR7A2, TSPYL1, NLGN4X, TMEM106C, NAV2, DMBT1, COL3A1, LONP2, TNFSF13B, CD320, SLC29A1, KDM5D, CRYBG3, SUCO, USP22, HAUS2, MEA1, PRKACB, NCOA2, PHTF2, RTN3, PRR11, ERLIN2,
AASDHPPT, AGPAT5, FGR, CDC20, HSDL2, C1QA, PDCD4, ZG16, COQ8A, EIF1AY, ID4, SUV39H1, PLN, DCXR, KCTD12, GPC3, ADH1C, PROM1, LSM5, BRCA1, PTDSS1, PHACTR2, UGT2B15, TMX1, PER3,
ACSL5, MGP, GAMT, CD36, GUSB, ATP6V0A1, KCND3, TSPYL5, SPECC1L, C4BPA, HGSNAT, XYLT1, SOCS5, FLNC, TWIST1, ARB2A, GLB1L2, ANKS1A, INSIG1, VDAC3, RLIG1, LCMT2, FCGBP, HS2ST1, FBXO5,
SESN1, NAA40, FGF13, ARHGAP29, TIPRL, BTBD3, SLC26A2, B3GNT1, ACAT1, ADGRF5, FAM13B, SLC37A4, SERPINF1, CLSTN1, C1QB, ADH1B, ADGRL4, MVB12B, ALDH1A2, ING3, CREBL2, ADGRL2, THUMPD1, CADM1, ANXA6,
HMMR, CEP70, PTP4A2, CYP2B6, JCHAIN, SMG8, RARRES1, MRPL20, TARP, SLC46A3, ZBTB18, DNASE1L3, NPAT, RNF144A, ZNF721, LYVE1, PCMT1, NSF, PRPS2, GBE1, ABCC10, P2RY13, YTHDF3, AURKB, ID1

Decreased expression (249):
HSPA1A, TNFSF10, CD9, BAG3, YBX3, MNAT1, MMP11, MMP10, ISG20, GNAS, KRT17, INHBA, TACSTD2, XIC, HSPA6, RAI14, CX3CL1, ASNS, PPP1R15A, KRT6A, TGIF1, GALNT14, IFIT3, ADM, KRT15,
CDKN1A, MBOAT7, NMD3, ATF3, TCL1A, SERPINH1, RELB, CSTB, KRT5, GABRP, HLA-B, SPRR1B, HSPB1, IFI16, CD58, PRAME, E2F2, FNDC3B, TRIB3, KRT7, EIF2S3, LTF, IFI44L, DRAM1, DNAJA1,
DEPP1, SLC7A11, USP18, TSC22D1, COG7, ABLIM1, GADD45A, ANXA1, KRT14, SPRR3, IFIT1, ADAM10, S100A10, TPM2, CRK, SCEL, SPR, PCNA, PAK1, ZBTB35, ANXA2P2, KRT16, PRNP, CXCL13, MAP1LC3B,
TIMM9, HSPH1, CD55, MSX1, S100A8, MT1X, S100A9, MS4A3, PHF11, HERC6, POU4F1, KLF6, ANXA3, ARMCX3, LAMB3, BTG1, CXCL11, SIRPA, GABRA5, IL33R, KDM7A, SAT1, MT1H, CXCL10, E2F5,
ANTXR1, GRB7, TPD52L1, IL1RN, MT1HL1, FRS2, RHOB, SNAP25, ZNF395, MICA, EPS8L2, PGGHG, RGS10, CRCT1, DSTN, JUP, ITGB4, CEMIP, NFIL3, MPO, SPRR1A, PMAIP1, MUC16, PPBP, AHCYL1,
TBC1D31, GARS1, COL11A1, ARG2, GNLY, YME1L1, CHST11, NTS, CRABP2, SLPI, CTNNA1, MT2A, ATF4, TANK, FADS3, CSRP2, MAGEA4, ZNF277, EGR1, MSMB, NAPG, JUNB, TRIP6, IRS2, VPREB3,
PAX5, PAPSS1, RGCC, STK24, TNFRSF12A, MUC5AC, AMIGO2, RBMS1, RSAD2, PERP, S100A2, CHIC2, PHLDA2, SAV1, UPK1B, GRIA2, KRT18, CORO1C, ZYX, CXCL1, PPID, H2BC9, CST6, ATP6V1C1, SKIL,
RALA, MREG, GRAMD2B, CYP26B1, ALOX5AP, NFE2, LIG4, SSX1, PLAUR, TAOK3, SCGB2A1, GLRX, NARS2, CA2, ACP1, EIF3H, ZNF750, TRIM22, PXDN, TFG, RIGI, TMPRSS4, REEP5, PRMT1, KIAA0040,
AGPS, OGA, PCBP2, GALNT3, ZFP36L2, CLNS1A, BAX, P4HA2, TNFRSF10B, RIT1, RAB4A, MYO1C, SOX4, EPCAM, PDE8B, SIX1, SENP7, SERPINB2, HLA-C, NFKBIA, IFI27, ZMAT3, EXOC5, RPL14, ANXA2,
SLC7A5, AMDHD2, LGMN, CHAC1, IRF7, MAGEA3, PITX1, SLC6A14, NR0B1, SLC2A3, CCR7, WASHC4, MVP, GDI2, EYA2, PDAP1, PSMB7, CYB5R2, DNAJC12, PDE4B, RXYLT1, CSRP3, SERPINB1, EFNA1

Gene set: DAPK2
death-associated protein kinase 2. This gene encodes a protein that belongs to the serine/threonine protein kinase family. This protein contains a N-terminal protein kinase domain followed by a conserved calmodulin-binding domain with significant similarity to that of death-associated protein kinase 1 (DAPK1), a positive regulator of programmed cell death. Overexpression of this gene was shown to induce cell apoptosis. It uses multiple polyadenylation sites. [provided by RefSeq, Jul 2008] (NCBI Entrez Gene Database, 23604)
Link: https://ncbi.nlm.nih.gov/gene/23604
